Organism: Homo sapiens
Source: Enrichr library LINCS L1000 Chem Pert
Set type: genes differentially expressed after treatment with a drug or compound
Resource: https://clue.io/

Up-regulated or higher (78):
ITGA3, GLS, TRIM22, IGFBP2, CST1, NEBL, FOXO4, LDLR, NEDD9, RAB38, BTG2, TGFBR2, SOX4, RGCC, KRT7, C1orf116, MGP, BTG1, DUSP4, RNF128, CTSA, ZMAT3, DRAM1, HTATIP2, TOX3,
YPEL5, ANK3, CDK5RAP3, QPCT, TMEM135, SCPEP1, MAPKAPK2, MVP, AREG, JUP, SLC12A2, SLC67A1, PERP, MYO6, H2AC6, TMT1A, ISG15, VAT1, MMP7, ORAI3, SLC1A1, LGALS8, FLRT3, EPAS1, OBSL1,
RELB, BEX3, APOD, TPP1, STAT3, MGLL, LDOC1, GALC, SMAD3, TIPARP, OSBPL10, ZNF580, H2BC12, PDGFD, EFEMP1, HLA-E, PYCARD, PDZK1IP1, CLU, ABCC3, GOLGA8H, AMIGO2, NAV2, SH3BGRL, PAPSS2,
H2BC12L, TP53I3, NPEPL1

Down-regulated or lower (111):
- COL3A1 (collagen type III alpha 1 chain)
- RFC4 (replication factor C subunit 4)
- NIBAN1 (niban apoptosis regulator 1)
- HAT1 (histone acetyltransferase 1)
- MAFB (MAF bZIP transcription factor B)
- PLA2G2A (phospholipase A2 group IIA)
- PHGDH (phosphoglycerate dehydrogenase)
- GRWD1 (glutamate rich WD repeat containing 1)
- SPDL1 (spindle apparatus coiled-coil protein 1)
- LMNB1 (lamin B1)
- MCM4 (minichromosome maintenance complex component 4)
- CEP55 (centrosomal protein 55)
- LYZ (lysozyme)
- RFC3 (replication factor C subunit 3)
- MCM10 (minichromosome maintenance 10 replication initiation factor)
- DLGAP5 (DLG associated protein 5)
- MCM3 (minichromosome maintenance complex component 3)
- CSE1L (chromosome segregation 1 like)
- PBK (PDZ binding kinase)
- FGFR3 (fibroblast growth factor receptor 3)
- BIRC5 (baculoviral IAP repeat containing 5)
- CKS1B (CDC28 protein kinase regulatory subunit 1B)
- GINS1 (GINS complex subunit 1)
- CDC6 (cell division cycle 6)
- CDC25A (cell division cycle 25A)
- UBE2C (ubiquitin conjugating enzyme E2 C)
- CDKN3 (cyclin dependent kinase inhibitor 3)
- CCNF (cyclin F)
- DTL (denticleless E3 ubiquitin protein ligase adapter)
- TMPO (thymopoietin)
- CENPA (centromere protein A)
- G0S2 (G0/G1 switch 2)
- RPIA (ribose 5-phosphate isomerase A)
- CILP (cartilage intermediate layer protein)
- SPON1 (spondin 1)
- GINS2 (GINS complex subunit 2)
- MIS18A (MIS18 kinetochore protein A)
- PLK4 (polo like kinase 4)
- RAD54B (RAD54 homolog B)
- ACOT7 (acyl-CoA thioesterase 7)
- IL13RA2 (interleukin 13 receptor subunit alpha 2)
- CALML4 (calmodulin like 4)
- CDC42 (cell division cycle 42)
- MELK (maternal embryonic leucine zipper kinase)
- PRIM1 (DNA primase subunit 1)
- DPT (dermatopontin)
- DBF4 (DBF4-CDC7 kinase regulatory subunit)
- COL6A1 (collagen type VI alpha 1 chain)
- IL1RN (interleukin 1 receptor antagonist)
- NUP107 (nucleoporin 107)
- PYCR1 (pyrroline-5-carboxylate reductase 1)
- KIF18B (kinesin family member 18B)
- POLE3 (DNA polymerase epsilon 3, accessory subunit)
- CHEK2 (checkpoint kinase 2)
- VRK1 (VRK serine/threonine kinase 1)
- CCNA2 (cyclin A2)
- COL15A1 (collagen type XV alpha 1 chain)
- HMGB2 (high mobility group box 2)
- FEN1 (flap structure-specific endonuclease 1)
- BRCA1 (BRCA1 DNA repair associated)
- SUV39H1 (SUV39H1 histone lysine methyltransferase)
- SPARCL1 (SPARC like 1)
- ZWINT (ZW10 interacting kinetochore protein)
- PTGDS (prostaglandin D2 synthase)
- CCT2 (chaperonin containing TCP1 subunit 2)
- COL6A3 (collagen type VI alpha 3 chain)
- NCAPG (non-SMC condensin I complex subunit G)
- CCL19 (C-C motif chemokine ligand 19)
- PSMD12 (proteasome 26S subunit, non-ATPase 12)
- S100P (S100 calcium binding protein P)
- MMP9 (matrix metallopeptidase 9)
- DLK1 (delta like non-canonical Notch ligand 1)
- AURKB (aurora kinase B)
- POLE2 (DNA polymerase epsilon 2, accessory subunit)
- TRIP13 (thyroid hormone receptor interactor 13)
- CDCA4 (cell division cycle associated 4)
- SMC2 (structural maintenance of chromosomes 2)
- COL6A2 (collagen type VI alpha 2 chain)
- CCNB1 (cyclin B1)
- DSCC1 (DNA replication and sister chromatid cohesion 1)
- CKS2 (CDC28 protein kinase regulatory subunit 2)
- GPN3 (GPN-loop GTPase 3)
- HBB (hemoglobin subunit beta)
- ATAD2 (ATPase family AAA domain containing 2)
- RFC2 (replication factor C subunit 2)
- USP1 (ubiquitin specific peptidase 1)
- H2AZ1 (H2A.Z variant histone 1)
- PCP4 (Purkinje cell protein 4)
- MKI67 (marker of proliferation Ki-67)
- BCHE (butyrylcholinesterase)
- CDK1 (cyclin dependent kinase 1)
- FKBP14 (FKBP prolyl isomerase 14)
- RFC5 (replication factor C subunit 5)
- AURKA (aurora kinase A)
- GATA2 (GATA binding protein 2)
- LRRC15 (leucine rich repeat containing 15)
- PSAT1 (phosphoserine aminotransferase 1)
- CENPN (centromere protein N)
- PRPF4 (pre-mRNA splicing tri-snRNP complex factor PRPF4)
- COL1A1 (collagen type I alpha 1 chain)
- MAD2L1 (mitotic arrest deficient 2 like 1)
- DHRS2 (dehydrogenase/reductase 2)
- ANP32E (acidic nuclear phosphoprotein 32 family member E)
- GPER1 (G protein-coupled estrogen receptor 1)
- TPX2 (TPX2 microtubule nucleation factor)
- KIF14 (kinesin family member 14)
- MYBL2 (MYB proto-oncogene like 2)
- RGS4 (regulator of G protein signaling 4)
- LRRC17 (leucine rich repeat containing 17)
- COL1A2 (collagen type I alpha 2 chain)
- SLC1A4 (solute carrier family 1 member 4)

Gene set: LJP006 A549 24H-NVP-TAE684-1.11
